Organism: Homo sapiens
Source: Enrichr library LINCS L1000 Chem Pert
Set type: genes differentially expressed after treatment with a drug or compound
Resource: https://clue.io/

Up-regulated or higher (49):
ATP2A3 NR4A3 API5 PDE4DIP ZNF83 TBC1D13 CELA2B PTPRC ABAT HSPG2 PPP2R5D PREPL ATP5F1D ING1 REEP4 KDM4A CAPG TCF12 NPAT HUS1 NAP1L1 ENDOU ATP11B TAF1D GFRA3
HTR5A COPS7B CPOX ERG ATP2C1 MTERF3 BNIP3 IDH3A RBCK1 INF2 KIAA0509 ZNF329 SEC23A CBLB ZNF862 KRIT1 KAT6B P2RY2 SMC3 RAB11FIP2 KCNMA1 IL12A IDS BEX4

Down-regulated or lower (59):
- DTL (denticleless E3 ubiquitin protein ligase adapter)
- ATP5PO (ATP synthase peripheral stalk subunit OSCP)
- KRTAP9-9 (keratin associated protein 9-9)
- CIAPIN1 (cytokine induced apoptosis inhibitor 1)
- EIF3M (eukaryotic translation initiation factor 3 subunit M)
- NPBWR2 (neuropeptides B and W receptor 2)
- BHMT2 (betaine--homocysteine S-methyltransferase 2)
- MYBL2 (MYB proto-oncogene like 2)
- FMO2 (flavin containing dimethylaniline monoxygenase 2)
- CGGBP1 (CGG triplet repeat binding protein 1)
- IL16 (interleukin 16)
- ARHGAP35 (Rho GTPase activating protein 35)
- NPRL3 (NPR3 like, GATOR1 complex subunit)
- ATP6V0A1 (ATPase H+ transporting V0 subunit a1)
- RECK (reversion inducing cysteine rich protein with kazal motifs)
- NRIP3 (nuclear receptor interacting protein 3)
- ZNF10 (zinc finger protein 10)
- CCR9 (C-C motif chemokine receptor 9)
- ABCC8 (ATP binding cassette subfamily C member 8)
- ERAP1 (endoplasmic reticulum aminopeptidase 1)
- DHRS2 (dehydrogenase/reductase 2)
- ACBD3 (acyl-CoA binding domain containing 3)
- AMOT (angiomotin)
- COL4A3 (collagen type IV alpha 3 chain)
- MPC2 (mitochondrial pyruvate carrier 2)
- HFE (homeostatic iron regulator)
- DNAJB4 (DnaJ heat shock protein family (Hsp40) member B4)
- ARHGAP11A (Rho GTPase activating protein 11A)
- BECN1 (beclin 1)
- NUS1P3 (NUS1 pseudogene 3)
- PRR5 (proline rich 5)
- EML3 (EMAP like 3)
- SNHG20 (small nucleolar RNA host gene 20)
- ABCC6 (ATP binding cassette subfamily C member 6)
- APOOL (apolipoprotein O like)
- ARHGAP25 (Rho GTPase activating protein 25)
- CREBL2 (cAMP responsive element binding protein like 2)
- AP3D1 (adaptor related protein complex 3 subunit delta 1)
- DNAJC24 (DnaJ heat shock protein family (Hsp40) member C24)
- CHRNG (cholinergic receptor nicotinic gamma subunit)
- DENR (density regulated re-initiation and release factor)
- CDKN1C (cyclin dependent kinase inhibitor 1C)
- EN1 (engrailed homeobox 1)
- TFDP1 (transcription factor Dp-1)
- CCKBR (cholecystokinin B receptor)
- PCM1 (pericentriolar material 1)
- EPS8 (EGFR pathway substrate 8, signaling adaptor)
- IDH2 (isocitrate dehydrogenase (NADP(+)) 2)
- BTN3A1 (butyrophilin subfamily 3 member A1)
- MRPS2 (mitochondrial ribosomal protein S2)
- ADRA1A (adrenoceptor alpha 1A)
- AURKA (aurora kinase A)
- ATP2B1 (ATPase plasma membrane Ca2+ transporting 1)
- BMAL1 (basic helix-loop-helix ARNT like 1)
- APOB (apolipoprotein B)
- PMP22 (peripheral myelin protein 22)
- DYNLT3 (dynein light chain Tctex-type 3)
- CPNE6 (copine 6)
- SOS2 (SOS Ras/Rho guanine nucleotide exchange factor 2)

Set: CPC009 HCC515 6H-BRD-K83670234-10.0
